BRD-A11007541_B4313_PC3_24.0_h_10.0_um
Homo sapiens, Harmonizome dataset LINCS L1000 CMAP Signatures of Differentially Expressed Genes for Small Molecules

Set type: small molecule perturbation
Association: gene-small molecule associations by differential expression of gene following small molecule perturbation
Measurement: gene expression by L1000 assay

Increased expression (77):
- 1060P11.3
- ABHD4 (abhydrolase domain containing 4, N-acyl phospholipase B)
- ADM (adrenomedullin)
- AKAP13 (A-kinase anchoring protein 13)
- ATF3 (activating transcription factor 3)
- ATP6V1D (ATPase H+ transporting V1 subunit D)
- AVPI1 (arginine vasopressin induced 1)
- CD55 (CD55 molecule (Cromer blood group))
- CDKN1A (cyclin dependent kinase inhibitor 1A)
- CHORDC1 (cysteine and histidine rich domain containing 1)
- CRISPLD2 (cysteine rich secretory protein LCCL domain containing 2)
- CSRP2 (cysteine and glycine rich protein 2)
- DDIT3 (DNA damage inducible transcript 3)
- DDIT4 (DNA damage inducible transcript 4)
- DNAJB1 (DnaJ heat shock protein family (Hsp40) member B1)
- DNAJB9 (DnaJ heat shock protein family (Hsp40) member B9)
- DUSP1 (dual specificity phosphatase 1)
- DUSP5 (dual specificity phosphatase 5)
- FCMR (Fc mu receptor)
- FOSL2 (FOS like 2, AP-1 transcription factor subunit)
- GABARAPL1 (GABA type A receptor associated protein like 1)
- GADD45A (growth arrest and DNA damage inducible alpha)
- GLA (galactosidase alpha)
- GNAS (GNAS complex locus)
- GPATCH8 (G-patch domain containing 8)
- GPRC5A (G protein-coupled receptor class C group 5 member A)
- HECA (HECA ribonucleoprotein granule regulator)
- HERPUD1 (homocysteine inducible ER protein with ubiquitin like domain 1)
- HMGCS1 (3-hydroxy-3-methylglutaryl-CoA synthase 1)
- HMOX1 (heme oxygenase 1)
- HSPA1A (heat shock protein family A (Hsp70) member 1A)
- HSPA5 (heat shock protein family A (Hsp70) member 5)
- HSPA6 (heat shock protein family A (Hsp70) member 6)
- HSPH1 (heat shock protein family H (Hsp110) member 1)
- IFRD1 (interferon related developmental regulator 1)
- IGHM (immunoglobulin heavy constant mu)
- IGKV1-5 (immunoglobulin kappa variable 1-5)
- IL11 (interleukin 11)
- JUNB (JunB proto-oncogene, AP-1 transcription factor subunit)
- JUND (JunD proto-oncogene, AP-1 transcription factor subunit)
- KHDC4 (KH domain containing 4, pre-mRNA splicing factor)
- LBH (LBH regulator of Wnt signaling pathway)
- MAFF (MAF bZIP transcription factor F)
- MAGEA1 (MAGE family member A1)
- MAGEA12 (MAGE family member A12)
- MAGEA3 (MAGE family member A3)
- MAGEA5P (MAGE family member A5, pseudogene)
- MAGEA6 (MAGE family member A6)
- MAP1LC3B (microtubule associated protein 1 light chain 3 beta)
- MCOLN1 (mucolipin TRP cation channel 1)
- MIR22HG (MIR22 host gene)
- MLLT11 (MLLT11 transcription factor 7 cofactor)
- MMP1 (matrix metallopeptidase 1)
- MMP19 (matrix metallopeptidase 19)
- NAMPT (nicotinamide phosphoribosyltransferase)
- NEAT1 (nuclear paraspeckle assembly transcript 1)
- NFIL3 (nuclear factor, interleukin 3 regulated)
- NR4A3 (nuclear receptor subfamily 4 group A member 3)
- NUP98 (nucleoporin 98 and 96 precursor)
- PMAIP1 (phorbol-12-myristate-13-acetate-induced protein 1)
- PPP1R15A (protein phosphatase 1 regulatory subunit 15A)
- RGCC (regulator of cell cycle)
- RHOB (ras homolog family member B)
- RIOK3 (RIO kinase 3)
- RNMT (RNA guanine-7 methyltransferase)
- SERINC5 (serine incorporator 5)
- SFN (stratifin)
- SIK1 (salt inducible kinase 1)
- SLC2A3 (solute carrier family 2 member 3)
- SLC3A2 (solute carrier family 3 member 2)
- SQSTM1 (sequestosome 1)
- SSX1 (SSX family member 1)
- TAX1BP1 (Tax1 binding protein 1)
- TUBB2A (tubulin beta 2A class IIa)
- TUFT1 (tuftelin 1)
- ZFP36 (ZFP36 zinc finger CCCH-type)
- ZNF274 (zinc finger protein 274)

Decreased expression (48):
KCNMA1, TYMS, AURKA, NFIB, PYCARD, CDK1, SPDEF, C2CD5, TOP2A, ALCAM, CAMK2N1, NREP, LOXL1, LAMC1, KIF2C, SULF1, PLAAT4, CENPA, AZGP1, BIRC5, CA12, CYBA, PCLAF, DAPK1, CEP55,
ICMT, NR2F2, HMGA2, STEAP1, RPS4Y1, PON2, PCYOX1L, CPA3, GALNT6, KIF20A, ICAM2, GALNT7, LIPA, CCNA2, ADIRF, SMAD1, LY96, PTGIS, CCND1, DLGAP5, GTF3A, CRYBG1, RFC2
